pirenzepine-1388
Homo sapiens, Harmonizome dataset CMAP Signatures of Differentially Expressed Genes for Small Molecules

Set type: small molecule perturbation
Association: gene-small molecule associations by differential expression of gene following small molecule perturbation
Measurement: gene expression by microarray

Increased expression (97):
- ZNF79 (zinc finger protein 79)
- LMAN1 (lectin, mannose binding 1)
- MAFF (MAF bZIP transcription factor F)
- VAMP5 (vesicle associated membrane protein 5)
- NXF2 (nuclear RNA export factor 2)
- POMT2 (protein O-mannosyltransferase 2)
- DNAJC16 (DnaJ heat shock protein family (Hsp40) member C16)
- GRB7 (growth factor receptor bound protein 7)
- CRISPLD2 (cysteine rich secretory protein LCCL domain containing 2)
- CCT6B (chaperonin containing TCP1 subunit 6B)
- FPR2 (formyl peptide receptor 2)
- TDRD3 (tudor domain containing 3)
- GAP43 (growth associated protein 43)
- PPFIA3 (PPFI scaffold protein A3)
- DLK2 (delta like non-canonical Notch ligand 2)
- PRRC2C (proline rich coiled-coil 2C)
- SLC17A7 (solute carrier family 17 member 7)
- GUCA1A (guanylate cyclase activator 1A)
- ANGEL1 (angel homolog 1)
- FBXO21 (F-box protein 21)
- PALS2 (protein associated with LIN7 2, MAGUK p55 family member)
- RBM25 (RNA binding motif protein 25)
- MFN1 (mitofusin 1)
- YLPM1 (YLP motif containing 1)
- LLGL1 (LLGL scribble cell polarity complex component 1)
- PIK3IP1 (phosphoinositide-3-kinase interacting protein 1)
- PIMREG (PICALM interacting mitotic regulator)
- SCYL3 (SCY1 like pseudokinase 3)
- ATG13 (autophagy related 13)
- TRD (T cell receptor delta locus)
- CACNG4 (calcium voltage-gated channel auxiliary subunit gamma 4)
- ANKRD12 (ankyrin repeat domain 12)
- KRI1 (KRI1 homolog)
- DYRK2 (dual specificity tyrosine phosphorylation regulated kinase 2)
- TYR (tyrosinase)
- CYB561 (cytochrome b561)
- RRP1 (ribosomal RNA processing 1)
- AP5Z1 (adaptor related protein complex 5 subunit zeta 1)
- MYO7A (myosin VIIA)
- RHOD (ras homolog family member D)
- OSGIN1 (oxidative stress induced growth inhibitor 1)
- FAS (Fas cell surface death receptor)
- PADI2 (peptidyl arginine deiminase 2)
- DST (dystonin)
- ABCF3 (ATP binding cassette subfamily F member 3)
- LPAR1 (lysophosphatidic acid receptor 1)
- CBX4 (chromobox 4)
- RIPK1 (receptor interacting serine/threonine kinase 1)
- CUL4B (cullin 4B)
- PTBP3 (polypyrimidine tract binding protein 3)
- LGALS8 (galectin 8)
- SAP30 (Sin3A associated protein 30)
- TAF1A (TATA-box binding protein associated factor, RNA polymerase I subunit A)
- ZNF783 (zinc finger protein 783)
- SIGLEC6 (sialic acid binding Ig like lectin 6)
- WDR13 (WD repeat domain 13)
- CWF19L1 (CWF19 like cell cycle control factor 1)
- SYNGR1 (synaptogyrin 1)
- LRBA (LPS responsive beige-like anchor protein)
- SIRT3 (sirtuin 3)
- PATZ1 (POZ/BTB and AT hook containing zinc finger 1)
- CFLAR (CASP8 and FADD like apoptosis regulator)
- G0S2 (G0/G1 switch 2)
- HOXD1 (homeobox D1)
- WHR1 (winged helix repair factor 1)
- RPAIN (RPA interacting protein)
- ZNF778 (zinc finger protein 778)
- NOP16 (NOP16 nucleolar protein)
- ADAMTS12 (ADAM metallopeptidase with thrombospondin type 1 motif 12)
- MTMR3 (myotubularin related protein 3)
- RASSF4 (Ras association domain family member 4)
- IGSF9B (immunoglobulin superfamily member 9B)
- EEIG1 (estrogen-induced osteoclastogenesis regulator 1)
- PDGFB (platelet derived growth factor subunit B)
- TEAD4 (TEA domain transcription factor 4)
- STXBP1 (syntaxin binding protein 1)
- METTL5 (methyltransferase 5, N6-adenosine)
- PIAS4 (protein inhibitor of activated STAT 4)
- SLF2 (SMC5/6 complex localization factor 2)
- ACP6 (acid phosphatase 6, lysophosphatidic)
- DBT (dihydrolipoamide branched chain transacylase E2)
- GGA1 (golgi associated, gamma adaptin ear containing, ARF binding protein 1)
- GUSBP3 (GUSB pseudogene 3)
- CD8B (CD8 subunit beta)
- SAMM50 (SAMM50 sorting and assembly machinery component)
- PRR4 (proline rich 4)
- GPC1 (glypican 1)
- NOAZFP (nucleolar atypical zinc finger)
- MADCAM1 (mucosal vascular addressin cell adhesion molecule 1)
- WSB1 (WD repeat and SOCS box containing 1)
- CD300A (CD300a molecule)
- RNF141 (ring finger protein 141)
- SLC1A5 (solute carrier family 1 member 5)
- CAMK2B (calcium/calmodulin dependent protein kinase II beta)
- OCRL (OCRL inositol polyphosphate-5-phosphatase)
- OGA (O-GlcNAcase)
- PTX3 (pentraxin 3)

Decreased expression (99):
ABHD3 APOC4 ARB2A ASAP1-IT1 ATP8B1 BST1 CCDC91 CD151 CD302 CES1 CHRNB2 CLDN11 CLPB CPA2 CRYBB2P1 CRYBG3 CSTF3 CTSL DAZAP1 DESI1 DFFA DHX8 DNAJB14 DNAJC1 DNAJC12
DYSF ECM1 ERCC6 ERF FAF1 FAM174C GALNT6 GBF1 HAGH HMGB3P1 HSPBAP1 IFITM3 IL2RB INF2 IRF2BP1 KATNIP KCNN4 KCNS1 KCTD15 KLHDC2 LILRA6 LIN37 LMTK1 MAPK12 MLC1
MTERF4 MTHFS MUL1 NECAB3 NOD1 NRBP1 NRGN NSMF NUBP2 NUDT9 NXPH3 OGFRL1 ORAI3 OVGP1 PARM1 PCDHGB5 PCF11 PCK2 PIM2 PMM2 PNOC PPIEL PTPRCAP QTRT2 RAB4B
RABEPK RBM6 SERTAD3 SH3GL1 SLC25A24 SLC50A1 SRRD STARD8 STK39 TAF15 TBL3 THOC6 TPCN1 TRAIP TRMT2A TRMU USP20 VPS39 WDR19 XRCC2 YY2 ZNF124 ZNF302 ZNHIT2
